Bergenin
Homo sapiens, Enrichr library LINCS L1000 Chem Pert Consensus Sigs

Set type: genes differentially expressed after treatment with a drug or compound
Resource: https://maayanlab.cloud/sigcom-lincs/#/Download

Up-regulated or higher (246):
ACSL1, ACTN1, ADH1B, ADIPOQ, AEBP1, AHNAK2, AKAP12, ALB, ALDOB, ANPEP, APOB, APOBEC3B, APOD, APOH, AQP3, ARHGEF40, ARPP19, ASPN, ATAD2, AUTS2, AXL, BACH2, BCL11B, BCLAF1, BCR,
BOP1, BPHL, BRD4, CALD1, CALML5, CANT1, CAP2, CASP7, CAV1, CAVIN1, CBX6, CCDC86, CCL19, CCL5, CD14, CD3D, CD40, CD8A, CDC5L, CFD, CHD4, CHP1, CIAO3, CKAP4, CNN3,
CNPY3, COL6A2, CPS1, CRIP1, CRY1, CSRP2, CTSW, CXCL9, CYB5R3, CYCS, CYP1B1, CYP3A7, DBN1, DEGS1, DHTKD1, DIP2C, DKK1, DLD, DNAAF5, DOCK4, EEF1A2, EFHD1, EIF2S3, EIF3B, EXT1,
F2RL1, FABP1, FABP4, FADS3, FAM107A, FAM171A1, FHL1, FLNB, FOXN3, FOXO1, FXYD2, FYB1, GALNT11, GBP1, GEM, GIMAP4, GIMAP6, GNAS, GNG11, GNLY, GNMT, GPC1, GPNMB, GPR88, GTPBP4,
GUCY1A1, GZMA, HERC5, HLA-DPB1, HLA-DQA1, HOXB7, HOXC10, HOXC6, HSP90AA1, IDH2, IFI44L, IFRD2, IGFBP1, IKZF1, IL13RA2, IL7R, IMPDH2, IQCE, ITGB4, KCTD12, KIF23, KLF11, KLF2, KLRK1, KRT81,
LAMB1, LGR5, LPL, LRIG1, LRRFIP1, LSM5, LTB, LYZ, MAFB, MAGEA12, MAGEA3, MAGEA6, MAP4K4, MCAM, MCTP1, MFAP2, MFAP5, MICB, MMD, MMP10, MMP11, MUC5AC, MX1, MYBL1, MYRF,
NBPF10, NELL2, NFIB, NGRN, NID1, NKX3-1, NME4, NPY1R, NR2F2, NRP1, ODC1, OGDH, ORC1, PABPC3, PALLD, PARVB, PAX5, PCDH9, PCOLCE2, PDE10A, PDP1, PDZRN3, PEG10, PKIA, PKN1,
PLIN1, PLK1, PLTP, PLXNB2, POLM, PPOX, PPP1R14B, PPP1R1A, PPP3CA, PRAME, PRF1, PRKAR2B, PRKCA, PRKCB, PSD3, PTGER3, PTGER4, PTGES, PWP1, RBP4, REG1A, REPIN1, RFC5, RHOB, RNF144A,
RRAGD, RRS1, RTN1, S100A10, SDC2, SEC62, SELENBP1, SERPINA6, SFMBT1, SFRP1, SLC25A1, SLC29A1, SLC7A5, SLN, SMTN, SRC, SRM, SRPX, STAP1, STAT1, STUB1, SUN1, SYNM, TBC1D9, TCF7L1,
TCL1A, TFPI2, TGFBR3, THBS1, TM4SF4, TM7SF2, TMEM158, TOB1, TPD52L1, TRPS1, TSC2, TSPAN13, TUBB6, TUFM, UAP1, USP11, USP36, VASP, VPS28, ZBTB16, ZNF512B

Down-regulated or lower (243):
ADAM10, ADPGK, AKR1C3, ALG13, ALG8, ALOX15B, ALOX5AP, ANKRD27, ANO1, AP3S1, APOC1, AQP4, ARGLU1, ASCL1, ASH2L, ASS1, ATP5PD, BCAM, BCL11A, BCL2A1, BEX1, BHLHE41, BST2, CAPG, CCL18,
CCNA1, CCNG2, CDC42EP3, CDH2, CDH6, CDK6, CDK7, CEACAM5, CEACAM6, CEMIP, CFB, CFTR, CHI3L1, CITED2, CLDN10, CLEC7A, CMTM6, CNOT8, COG2, COMMD10, COXFA4L2, CRABP1, CRHBP, CST6, CTSE,
CXCL2, CXCL8, CYB5A, DDX17, DDX3Y, DKK3, DLK1, DNAJA3, DNAJC12, DTX4, EDEM1, EGFL6, EGLN3, EIF1AY, EMID1, ENOSF1, FADD, FANCL, FBN2, FKBP1B, FOXF1, FRY, FUT8, FXYD3, GALNT6,
GLRX, GM2A, GOLPH3L, GOLT1B, GPATCH8, GPC4, GSTP1, HACD1, HBD, HERPUD1, HK2, HMGB3, HMGCL, HMGCS1, HMOX1, HOPX, HS3ST2, HSPA5, IDH1, IER3IP1, IFITM1, IL17RB, KCND3, KCNE4, KCNJ16,
KDM5D, KLK6, KLK7, LGALS3, LMO4, LPAR1, LPXN, LSM1, LTBP1, LXN, LYPD1, MAGED1, MALL, MED8, MEFV, MEIS1, MMP12, MMP7, MRPL58, MRPS30, MT1E, MT1F, MT1G, MT1H, MT1HL1,
MTCL1, MYB, NAB1, NKX2-1, NPIPB3, NPTX1, NPTX2, NSG1, NUDT11, NUP85, OAS1, OLFM4, OPHN1, P3H2, PAK1, PCP4, PELO, PGAM1, PGK1, PHACTR2, PIN1, PKM, PLSCR4, PMAIP1, PPP1R3C,
PRDX4, PRG2, PRPSAP2, PSMB8, PTBP2, PTCD2, PTGIS, PTPRC, PTTG1, QSOX1, RAB1A, RAB38, RARRES2, RASA1, RBFA, RBP1, REC8, RGCC, RGS1, RGS13, RGS2, RMI1, RNASE1, RNF128, RPS4Y1,
RSRP1, S100A8, S100A9, SCD5, SCGB1D2, SCNN1A, SEL1L3, SELENOT, SFRP4, SFTPA2, SFTPB, SFTPC, SFTPD, SLC15A2, SLC16A1, SLC1A3, SLC25A12, SLC2A1, SLC2A10, SLC2A3, SLC30A1, SLC34A2, SLC35A5, SLC38A1, SLC38A2,
SLPI, SPATS2L, SPINT2, SPON1, SPRR1A, SPRR1B, SPRR3, SPTSSA, SRGN, SST, ST6GALNAC5, SYT1, SYT17, TBX2, TBX3, TCF21, TCTN2, TESMIN, TFF3, TIMP1, TIMP3, TLK2, TM4SF1, TMEM165, TMEM41B,
TNFAIP8, TRAM1, TRIT1, TXNDC15, UCHL1, UQCRFS1, USP9Y, WDR41, WSB1, ZBED2, ZBTB20, ZFAND6, ZNF253, ZNF528, ZNF586, ZNF589, ZNF83, ZNHIT3
